LJP005 HA1E 24H-XMD16-144-0.37
Homo sapiens, Enrichr library LINCS L1000 Chem Pert

Set type: genes differentially expressed after treatment with a drug or compound
Resource: https://clue.io/

Up-regulated or higher (37):
ASS1, ATP6V1D, BEX3, CASP10, CDH11, CDKN1B, CDKN2A, CLEC2B, COL2A1, GOLGA8H, H1-2, H2AC6, H2BC12, H2BC12L, H2BC4, H2BC5, H2BC6, H2BC7, H2BC9, H3C10, H4C8, IFITM3, ISYNA1, KRT19, LAPTM4B,
MEF2C, MGP, MICB, MXRA7, NPTX2, PLEKHM1, PNMA8A, PROM1, SELENOP, SLC12A2, SPATA20, TCEAL9

Down-regulated or lower (56):
TPSAB1 KRT6A IGKC AP2B1 IGHM CTSH ICAM1 IGKV1-5 SCD IL1RN TFF1 LDLR HAS2 SLC7A5 SOX9 MSMO1 CCL2 XBP1 CD44 GBP1 TRAPPC3 SLC7A11 G0S2 HMGCS1 AQP3
KRT14 INSIG1 ASNS S100A7 IL7R KRT5 CYP51A1 LOX FCER1A CXCL14 ACTC1 IGFBP3 MOK PYCR1 SORD FLNB GATA2 CXCL9 IGKV4-1 EDN1 SQLE RRS1 EGF CPA3 ALCAM
TNC CST6 LYZ SLC7A1 CD1E ALOX5AP
